Signature: Y27632
Species: Homo sapiens
Database: PTMsigDB
Category: sites that change under a treatment, curated by PhosphoSitePlus

Proteins with sites that go down (3):
- MYL12B (myosin light chain 12B): S20 down; T19 down; PMID 15226371, 12185584, 10233893, 18648664
- MYL9 (myosin light chain 9): S20 down; PMID 11146558, 24610576
- PPP1R12A (protein phosphatase 1 regulatory subunit 12A): T696 down; T853 down; PMID 15226371, 20801872, 18648664
